# BA-59-QN98_10uM

Organism: Homo sapiens
Source: Harmonizome dataset NIBR DRUG-seq U2OS MoA Box Gene Expression Profiles
Set type: drug perturbation
Association: gene-drug perturbation associations by differential expression of gene following drug perturbation
Measurement: gene expression by RNA-seq

Dose=10uM, AX-024 targeting NCK1, NCK2 (Novartis, 56949412)

Increased expression (5):
RPL36A-HNRNPH2 TIMM8B NAA10 UBB RPS16

Decreased expression (1):
- CACFD1 (calcium channel flower domain containing 1)

Link: https://pubchem.ncbi.nlm.nih.gov/compound/56949412
